7d SS
Rattus norvegicus, Enrichr library TG GATES 2020

Set type: genes differentially expressed in rat or human cells and tissues after a compound
Resource: https://toxico.nibiohn.go.jp/english/

Genes (198):
Abcc3, Abhd2, Acat2, Acmsd, Acot4, Acp3, Acss2, Acyp2, Adam22, Aig1, Akr1c14, Akr7a3, Aldh1a1, Aldh1a7, Aldh1b1, ALDR5, AMD2, Ano7, Anxa7, Apoa4, App, Por, B3gnt2, Bhlhe40, Btg2,
C2h4orf33, Ccna2, Ccnb1, Ccnb2, Ccnd1, Cd163, Cdc50b, Cdkl5, Cdkn3, Cemip, Chd1l, Chmp4c, Cib2, Cidea, Cimap1b, Cish, Cmc1, Cmtm6, Coq5, Creg1, Crem, Crot, Cryl1, Csrp1, Cyfip2,
Cyp1a1, Cyp1a2, Cyp26b1, Cyp7a1, Cyp8b1, Dhrs1, Dph5, Dusp1, Dusp6, Ect2, Egr1, Elovl6, Ephx1, Ermp1, Fabp12, Fabp5, Fabp7, Fdx2, Fmo1, Fmo5, Fzd4, G0s2, Gclc, Glyatl2, GM14744,
Gnat3, Gpam, Gpx2, Gramd2b, Gsr, Gstk1, Gsta3, Gstm3, Gstt1, Gstt3, H1f0, H2-q7-ps1, Hibch, Hmmr, Hsd17b7, Hyls1, Idi1, Ier2, Ifnar2, Igsf11, Il33, Inhba, Inhbe, Irx1, Kif20a,
L3hypdh, Cdk1, Lgsn, LOC100912031, LOC100912151, LOC102549203, LOC102556004, LOC501038, Lox, Lrp3, Ltc4s, Lysmd4, Lyz2, Mbnl3, Me1, Mgat4b, Mgst2, Mpzl2, Mrpl49, Mrpl50, Mrps18b, Nim1k, Nqo1, Nt5dc1, Nuf2,
Nupr1, Otub2, Pclaf, Pdzrn3, Pggt1b, Pkib, Pklr, Poteml2, Ppm1k, Ppp1r14a, Ppp1r3b, Prkaa1, Prkab1, Psmb3, Psmd14, Pter, Pttg1, Pyroxd2, Qrich1, Rad51b, Rarb, Rcan1, Rdh5, Rgs4, Rhbdf1,
Rhob, Rnf39, RT1-CE16, RT1-Db1, Rt1-ec2, RT1-S3, Rtn4rl1, Rtp3, Sall1, Sbspon, Scd, Sdr42e1, Sebox, Shcbp1, Sik3, Skil, Slc16a10, Slc1a2, Slc22a8, Slc26a1, Slc35d2, Slc35e3, Ca1, Slc4a4, Slco1a4,
Slfn3, Tardbp, Tcf19, Tfrc, Thrsp, Tkfc, Tm7sf2, Tmem144, Tmem97, Tnfsf13, Top2a, Trak1, Ube2c, Ugt2a1, Ugt2b1, Ugt2b34, Ugt2b34l1, Usp14, Vnn1, Wipi1, Xpnpep2, Zfp592, Zwint
